# MORC3

Organism: Homo sapiens
Source: Harmonizome dataset CM4AI KOLF21J CRISPRi Gene Perturbation Atlas
Set type: gene perturbation
Association: gene-gene perturbation associations by differential expression of gene A following perturbation of gene B
Measurement: gene expression by RNA-seq

MORC family CW-type zinc finger 3. This gene encodes a protein that localizes to the nuclear matrix. The protein also has RNA binding activity, and has a predicted coiled-coil domain. [provided by RefSeq, Jul 2008] (NCBI Entrez Gene Database, 23515)

Increased expression (220):
ROBO4, GRIA2, MFAP5, TAL2, MYOM2, GIMAP4, NRROS, POSTN, GADL1, SFTPB, TUBB8, GJB5, CABP4, PRELP, MAGEA4, ZFP57, GLUD2, TM4SF1, OSGIN1, TBX15, SLC25A45, BSX, SHISA7, MOGAT3, IL2RB,
TMC8, CHRNB3, MYL4, TNFSF9, STEAP4, HRG, RASGRF1, ICAM1, MUC22, SPINK13, SLC28A3, GLIS1, OCSTAMP, F2, DTNB, MAGED4, PLK5, YY2, S100A1, CACNG3, SACK1A, SPATA31G1, TBC1D3L, APOBEC3H, ABCC11,
TMPRSS3, TSPAN8, GATA2, PRDM6, CSAG2, GPR83, LDB3, CCER2, CIMIP7, TEX53, FAM240C, SAXO4, C17orf113, LOC124903233, GARIN1A, HJV, GBP1, PLEK2, PGLYRP1, NR0B1, KLHL33, RBBP5, ATP13A5, SPDYE6, NTRK2,
MYT1L, TMPRSS11F, STKLD1, CD5, PCDHB13, BIK, NPFF, CREB3L3, AWAT1, TLR7, TMEM233, C3orf80, IL31RA, HPR, PYDC1, TXLNB, ZNF648, HUS1B, TMEM132D, FNDC9, SEMG1, CCDC159, NACA2, COL9A2, ANKRD55,
CIDEA, SCGB1A1, IL12A, ITGAM, IER5L, NTSR1, DAW1, C20orf144, GAGE10, SLC6A13, C11orf16, TDRD12, TDRD10, PEBP1, MAB21L1, RANBP3L, KLF9, DRD2, OR10R2, CXCR4, P2RY13, DHH, ZBP1, PSG6, QRFP,
BATF2, CYP3A43, SERPINB2, ADRA1D, KCNA1, BPIFC, IL26, POU5F2, MEPE, CCDC78, SLC18A3, SLC36A2, MMP10, LCP2, OR56B1, FUT3, IMPDH1, TULP2, SLC25A31, TMIGD2, C1orf105, POTEF, INSL6, NEGR1, CKS1B,
PLPPR4, SLA, COBLL1, PPP2R1A, TUSC3, AAAS, RBM18, RDH10, ARHGAP17, KIF19, NTN5, RPS11, ING1, CNNM3, ABHD2, NFKBIL1, YIPF6, STAG1, CLRN1, CCR10, DHRS1, AIFM3, SHBG, PRELID1, NPIPB7,
SYF2, MAEA, CELF2, BRPF3, CLASP2, PLEKHF1, ARHGAP1, HNRNPAB, MYOCD, CA1, OR52N2, LIMK1, ABRAXAS2, FAM111B, HSPA8, DNASE1L1, ZNF699, NRBP1, SNPH, ADSS1, RTP1, FRMPD1, MSR1, NETO2, PEX6,
CDCA7L, ZNF713, ZC3HAV1, HIRA, XPO6, WDR72, CNIH1, HHLA1, RNF19A, NAP1L2, ARL6, LETMD1, FADS1, C5orf24, PNPLA3, SCD, LIAS, STRAP, PAF1, RPL35A

Decreased expression (132):
MYL7 ARHGAP30 GABRQ HTR2B SLC26A3 SSUH2 FER1L5 ZNF583 TBX22 CPNE5 SOX21 SLC14A1 ACSF2 SLC24A5 NPSR1 NPIPA5 DCST1 KIAA0319 DNAH6 NKPD1 TRAF3IP3 AKR1C1 LRRC39 OR2H2 NOS2
PAQR6 EPHX4 FOSL1 RHOBTB2 ZCCHC18 PCDHA11 HTR3E TMEM190 PROC APOBEC3B BGN CES4A SPATA18 TEKTIP1 GLYATL1B ABI3 PKD1L1 SEC14L4 C1orf167 SIM2 FAM222A CXCR6 JSRP1 CCDC92 LEF1
HCN2 REC114 PRKG2 OPN1SW SLF1 SPDYA KLC3 RNASEH2A ARL17A SERTAD2 CUX1 CTPS2 INPP5J GNA13 REEP2 ARFGEF3 IL6ST-DT ADGRG5 FRA10AC1 PPP1CB HSH2D H3C8 SLC17A5 XRCC2 GAREM2
BBS9 CHRAC1 RND1 HS6ST2 NEDD1 RGL4 IQSEC3 NUTM2E TOGARAM2 FXYD1 AGK CDV3 C3orf18 CYP4X1 CFAP70 TMC1 GTF2A1 TMEM123 HLA-DOA FDX2 ITGB4 NUTM1 EOLA1 SYNGAP1 GOSR1
DAP RIGI TEDC2 TAF7 ERVH48-1 HAGHL RGS10 CDH8 TRIP6 MAN1B1 TEC MYB TMEM170B ZNF317 HSD17B14 MMP25 IGFBP5 NAALADL1 CDKAL1 PALS2 AP5Z1 GLS2 CYP27A1 MYBPC2 ARHGAP24
RASA3 XRCC4 MORC3 C1orf94 DYRK1B CNKSR1 CDK11B
